Organism: Homo sapiens
Source: Enrichr library LINCS L1000 Chem Pert
Set type: genes differentially expressed after treatment with a drug or compound
Resource: https://clue.io/

Up-regulated or higher (96):
EIF5A HTRA1 CLTA CCDC40 P2RY13 CYP2A7 PTPRF C1QL1 GMNN CLPP EPB41L1 CCDC81 CLPX DSG2 AQP1 ASMT TNFRSF11B INF2 ACRV1 DPF2 FASTKD5 HSPH1 LPGAT1 BATF CD55
MAPKBP1 DLGAP1 GABRA6 FAM13A ITGB3BP ARRB2 CHRDL1 SRCAP ATP6V0E1 AMPD2 CA12 NOP16 CNOT8 HBB KCTD14 ARHGAP33 NOTCH1 GTF2E2 ENOX2 EPRS1 MOG DTNA RGS10 CLEC7A PPP1R17
CRISP3 CD7 APOL3 CASP6 ARHGAP28 ATF5 XPNPEP3 NAXD BRCA2 SLC19A4P CACYBP NPRL3 NPR3 NRIP3 ATXN2L DOCK6 ITGA2 ARFGAP1 EP400 STAMBP ARPC2 GNA15 OCM2 RAB27A IL6ST
CDK1 TFDP1 GNB5 BAZ2A NREP ALDOB DLC1 CSNK1E ANKRA2 PIN1P1 NMT1 SOS2 NPR2 ACADL COL5A3 BEND5 APRT CAPN9 BABAM2 CBFA2T2 DGCR8

Down-regulated or lower (58):
- ABCD3 (ATP binding cassette subfamily D member 3)
- ABCF2 (ATP binding cassette subfamily F member 2)
- ABHD2 (abhydrolase domain containing 2, acylglycerol lipase)
- ALDH18A1 (aldehyde dehydrogenase 18 family member A1)
- ARG2 (arginase 2)
- ATP2B2 (ATPase plasma membrane Ca2+ transporting 2)
- BMP2K (BMP2 inducible kinase)
- BORCS6 (BLOC-1 related complex subunit 6)
- CALU (calumenin)
- CD4 (CD4 molecule)
- CEP85 (centrosomal protein 85)
- CUL3 (cullin 3)
- DDX17 (DEAD-box helicase 17)
- DHRS2 (dehydrogenase/reductase 2)
- DNPH1 (2'-deoxynucleoside 5'-phosphate N-hydrolase 1)
- DPY19L2P2 (DPY19L2 pseudogene 2)
- DSP (desmoplakin)
- DYRK1B (dual specificity tyrosine phosphorylation regulated kinase 1B)
- ELK4 (ETS transcription factor ELK4)
- ENSA (endosulfine alpha)
- FERMT2 (FERM domain containing kindlin 2)
- HOXA10 (homeobox A10)
- HSPA8 (heat shock protein family A (Hsp70) member 8)
- IL13RA1 (interleukin 13 receptor subunit alpha 1)
- IL17RC (interleukin 17 receptor C)
- INVS (inversin)
- KDM4C (lysine demethylase 4C)
- KLF3-AS1 (KLF3 antisense RNA 1)
- KNOP1 (lysine rich nucleolar protein 1)
- MAP2K2 (mitogen-activated protein kinase kinase 2)
- MAP3K4 (mitogen-activated protein kinase kinase kinase 4)
- MEIS3P1 (Meis homeobox 3 pseudogene 1)
- MFNG (MFNG O-fucosylpeptide 3-beta-N-acetylglucosaminyltransferase)
- MIA2 (MIA SH3 domain ER export factor 2)
- MYCBP2 (MYC binding protein 2)
- NALF2 (NALCN channel auxiliary factor 2)
- NCR3 (natural cytotoxicity triggering receptor 3)
- NOX4 (NADPH oxidase 4)
- PCBD1 (pterin-4 alpha-carbinolamine dehydratase 1)
- REEP4 (receptor accessory protein 4)
- RNF34 (ring finger protein 34)
- SMYD3 (SET and MYND domain containing 3)
- SQOR (sulfide quinone oxidoreductase)
- TADA3 (transcriptional adaptor 3)
- TIMM9 (translocase of inner mitochondrial membrane 9)
- UBE2L6 (ubiquitin conjugating enzyme E2 L6)
- XPO7 (exportin 7)
- ZNF783 (zinc finger protein 783)
- ZNF787 (zinc finger protein 787)
- ZNF79 (zinc finger protein 79)
- ZNHIT2 (zinc finger HIT-type containing 2)
- ZNHIT3 (zinc finger HIT-type containing 3)
- ZNHIT6 (zinc finger HIT-type containing 6)
- ZSCAN12 (zinc finger and SCAN domain containing 12)
- ZSCAN16 (zinc finger and SCAN domain containing 16)
- ZSCAN18 (zinc finger and SCAN domain containing 18)
- ZSCAN2 (zinc finger and SCAN domain containing 2)
- ZYX (zyxin)

Gene set: CPC006 AGS 6H-trifluoperazine dihydrochloride-10.0
